# SPDEF (DataSet_01_107)

Organism: Homo sapiens
Source: KnockTF
Method: differential expression after knockdown or knockout of a transcription factor or cofactor; direction is not given

Most changed genes, in the source's order (500):
CDSN, MGP, CCDC102B, UGT2A3, MUC16, TNFRSF11B, VTCN1, STEAP4, MFSD6, NLGN1, PLAT, TMPRSS4, PPARGC1A, INHA, MYO16, MAP3K1, EPHA7, RAG2, IRAK3, CPSF1, CDKAL1, ADGRL4, CRISP3, TWIST1, CRY2,
USH2A, LY6D, DNASE1L2, SEMG2, TPM2, GPR6, HEG1, KLK7, WASL, SERPING1, CTNNA2, KLRC4, STMN3, RAPGEF1, EVI2B, PDZK1, PPFIA4, EPHA4, KRT83, NID2, RCAN3, EXOSC1, SI, CBX2, HP1BP3,
ZIC4, SCN1A, NT5E, FKBP10, SLC26A2, DPPA4, CCDC106, CDH5, TXK, B3GALT2, MIA, STX11, GEM, PRELID3A, ANXA1, CORIN, LRRC31, HHLA2, SLC6A9, IBSP, PLS3, AREG, MUC5B, CITED1, PLEKHH3,
KCNV1, NFE2, GNAI1, PLEKHF1, ASIP, IFIT1, PID1, SCN7A, RIPK1, PACS1, POU1F1, FRS2, CLSTN2, ZNF80, ATXN8OS, RETN, PDE6H, BRDT, ELOVL2, CACNA2D3, RASA3, GASK1B, KRT19P2, CUX2, FAM169A,
COL5A1, HSD17B3, MAF, EXOC5, GDAP1, TYRP1, S100A7, LRP1B, SCD, KCNK2, FGF22, SUSD5, KHDC1L, CDK5RAP2, SGCG, CCDC57, HS6ST1, SLC5A12, GCNT2, SPICE1, ANXA10, ZNF334, UPB1, OGDHL, DCAF13,
MICAL1, CRCT1, FAM149A, CTLA4, JCHAIN, ZEB2, SDHAF3, GGTLC2, HTR1B, LRRTM2, LIN28A, STEAP1, GYS2, KRT13, GOLM1, KHK, ROBO1, MED24, BFSP2, EREG, CNN1, ALDH3B2, MMP10, IFI27, PDE9A,
EFEMP1, WIF1, CNTN5, CPE, ACTL7B, ANG, KL, CLIC3, EIF2S3, ATP8A2, ANKRD36BP2, LOC202181, ZNF132, CLCA4, DRD1, MCHR1, PPP4R2, ZNF674, NAALAD2, LILRB2, TLX3, SPTBN1, CEACAM21, CLDN1, PTPN21,
SHH, SH3TC2, IKZF3, PDZD2, GABRG2, NACA2, SLC22A3, TLR3, TANC2, UTRN, DSG1, SATB1, DDX51, SRD5A2, PAX7, MAPRE3, SLC9A2, LDHAL6B, SLC25A42, CSF3R, TEDC2, SIM1, CCL7, CDHR1, RNF32,
LAMP3, UBASH3A, AKR1C3, IL7, IL12A, AGXT, BDNF, FGF21, BTG4, ASB4, ANGPT2, BBOX1, MYH7B, BARX1, CRYBA1, GSG1, MS4A3, H3-4, UGT2B4, CCN2, GTF2I, TUBB1, BIRC3, CFAP69, GPR39,
KIR2DL3, KRT23, C1RL, CD69, ZNF10, DSC2, UNC119, GABRP, CCDC70, TRABD, KIAA0319, CHRM2, ANKRD34C, FAR2, GABRB1, AKR1C1, TFPI, CXCL14, LAMA1, RHBG, SPARC, NALF1, HERC4, IPCEF1, MEOX2,
P3H3, MELTF, FRMD1, PRSS23, CD4, MYL10, CPVL, SPOCK1, H1-5, ZNF345, KEL, NIN, ITGA6, PALLD, CEACAM6, XPNPEP2, FAT4, FBXO17, GNMT, RIMS1, LAMA3, CAV1, KCNE1, AFDN, AGBL3,
DMRT1, NAV2, MACROH2A2, TNP2, RNASEL, TDRD12, F2RL3, DIRAS3, STYK1, ZFP37, CAVIN3, CNGB3, LY96, GIPC2, ABCB11, LDLR, DAZL, SGPP1, HPSE2, COMP, SLC9A5, GCG, CXCL2, TSHZ2, SCAI,
NAV3, ABCA12, CDV3, CYP2C18, WNT4, TMOD2, CAB39L, CACNA2D2, ABCC2, CD5L, BSG, TTR, FUT7, CD3D, POU3F2, AASS, SNAI1, PNLIPRP2, TACR2, PSMB8, ADCYAP1R1, PIGN, ADAM15, H3C7, GFM1,
FOXI1, MCOLN3, BHMT2, DGKG, FOLH1, COL4A5, TRPM1, ESPN, AKR1C4, ANXA6, PAK3, TRIM17, SPIN1, BHLHE41, LRRN2, LY6G6C, RNF19A, SCG3, PPP4R3A, HIPK3, GDF3, PITX1, ZNF124, COL5A2, ADAMTS1,
TRAT1, AKAP12, F12, TOM1L2, RNASE6, FBXO22, FAM135A, MYEF2, MARK2, NEUROG1, NRIP2, SVEP1, COL21A1, SP1, UCN, UPK3B, H4C9, IRX5, MSH4, TIMP4, CCNA1, LY75, PCK1, TSHR, BCL2,
LRP6, GNG13, BANK1, CAMK2A, ARL14, CDH19, CXCR4, JAK2, TSPAN2, AP4E1, SPATA1, RAPGEFL1, SLC7A8, PNRC1, FOLH1B, ANPEP, PLPP1, RAB9BP1, P2RY10, NEU2, POM121C, ANKRD2, GUCA2A, SORCS3, AQP8,
TNFRSF10D, REN, ZBTB33, ARID5A, CAP2, JPH2, PRDM14, DGKZ, AICDA, STC1, CCL8, BCHE, GAD1, MYF5, PCOLCE, PLEC, POGLUT1, EDA2R, ANXA3, MAP3K2, FOXC1, SLC12A1, RASGRP1, VNN2, RAB40C,
DPY19L1P1, CLU, M6PR, PAK5, EMID1, COXFA4L2, CORO1A, SATB2, MUC2, IL15, GUCY1A1, ZNF675, FOXJ1, ARHGAP29, CD37, RWDD3, ACSM3, DNAJC6, LIPG, HLA-DPB1, KRT6A, ELAPOR1, PADI3, POU6F2, JAM3,
GRIP1, STAP1, GOLIM4, MBL2, CRYBG2, NR2F1, ZNF407, ANKS1B, C10orf95, CDH13, COL9A3, PRSS53, GFAP, INSIG1, HSD17B2, LLGL1, TPSD1, UGT2B17, IQCH, BLNK, FHOD3, RNASE4, ALDH1A1, WIPF1, GNRH1,
CXCL13, CHST7, NAA16, NRAP, HGC6.3, TMCC2, PURG, SCYL2, MYL1, TXLNG, DHRS3, HAPLN1, RPL3L, TCN1, CPPED1, OPA3, LGI1, H3C1, TERT, DKK2, APBA1, IGF2BP2, SEMG1, CYP11A1, LMAN1
